Gene list: BRD-K13169950_-666_MCF7_6.0_h_10.0_um
Species: Homo sapiens
Database: Harmonizome dataset LINCS L1000 CMAP Signatures of Differentially Expressed Genes for Small Molecules
Set type: small molecule perturbation
Association: gene-small molecule associations by differential expression of gene following small molecule perturbation
Measurement: gene expression by L1000 assay

Increased expression (96):
- SLC7A11 (solute carrier family 7 member 11)
- GADD45A (growth arrest and DNA damage inducible alpha)
- DNAJB1 (DnaJ heat shock protein family (Hsp40) member B1)
- HMOX1 (heme oxygenase 1)
- SESN1 (sestrin 1)
- ZFP36 (ZFP36 zinc finger CCCH-type)
- ABHD4 (abhydrolase domain containing 4, N-acyl phospholipase B)
- BHLHE40 (basic helix-loop-helix family member e40)
- AKR1C2 (aldo-keto reductase family 1 member C2)
- IER5 (immediate early response 5)
- RPS4Y1 (ribosomal protein S4 Y-linked 1)
- SPOCK1 (SPARC (osteonectin), cwcv and kazal like domains proteoglycan 1)
- PTP4A1 (protein tyrosine phosphatase 4A1)
- SAT1 (spermidine/spermine N1-acetyltransferase 1)
- DDIT4 (DNA damage inducible transcript 4)
- ANKRD10 (ankyrin repeat domain 10)
- HTATIP2 (HIV-1 Tat interactive protein 2)
- KDM3A (lysine demethylase 3A)
- NQO1 (NAD(P)H quinone dehydrogenase 1)
- SELL (selectin L)
- RAP1GAP (RAP1 GTPase activating protein)
- SRGN (serglycin)
- FEZ1 (fasciculation and elongation protein zeta 1)
- HSPA6 (heat shock protein family A (Hsp70) member 6)
- JUN (Jun proto-oncogene, AP-1 transcription factor subunit)
- EPHX1 (epoxide hydrolase 1)
- NRCAM (neuronal cell adhesion molecule)
- KLF4 (KLF transcription factor 4)
- DDIT3 (DNA damage inducible transcript 3)
- ADM (adrenomedullin)
- FTH1 (ferritin heavy chain 1)
- SLC6A8 (solute carrier family 6 member 8)
- IFI27 (interferon alpha inducible protein 27)
- AKR1C3 (aldo-keto reductase family 1 member C3)
- AKR1B1 (aldo-keto reductase family 1 member B)
- GCLM (glutamate-cysteine ligase modifier subunit)
- NR4A1 (nuclear receptor subfamily 4 group A member 1)
- EMC3 (ER membrane protein complex subunit 3)
- SLC2A3 (solute carrier family 2 member 3)
- ME1 (malic enzyme 1)
- SEL1L3 (SEL1L family member 3)
- TRBC1 (T cell receptor beta constant 1)
- MIR22HG (MIR22 host gene)
- FAS (Fas cell surface death receptor)
- RPS6KA2 (ribosomal protein S6 kinase A2)
- KCNJ2 (potassium inwardly rectifying channel subfamily J member 2)
- 1060P11.3
- HBEGF (heparin binding EGF like growth factor)
- RNF24 (ring finger protein 24)
- BIN1 (bridging integrator 1)
- SPINK2 (serine peptidase inhibitor Kazal type 2)
- FIS1 (fission, mitochondrial 1)
- UCHL1 (ubiquitin C-terminal hydrolase L1)
- EGR3 (early growth response 3)
- DNAJC15 (DnaJ heat shock protein family (Hsp40) member C15)
- AKR1C1 (aldo-keto reductase family 1 member C1)
- PMAIP1 (phorbol-12-myristate-13-acetate-induced protein 1)
- MAFF (MAF bZIP transcription factor F)
- ATF3 (activating transcription factor 3)
- TXN (thioredoxin)
- CCL18 (C-C motif chemokine ligand 18)
- PIR (pirin)
- RIOK3 (RIO kinase 3)
- ENO2 (enolase 2)
- CBR3 (carbonyl reductase 3)
- UPP1 (uridine phosphorylase 1)
- S100P (S100 calcium binding protein P)
- CXCL8 (C-X-C motif chemokine ligand 8)
- TXNRD1 (thioredoxin reductase 1)
- TKT (transketolase)
- PLTP (phospholipid transfer protein)
- OSER1 (oxidative stress responsive serine rich 1)
- GABARAPL1 (GABA type A receptor associated protein like 1)
- RNASE1 (ribonuclease A family member 1, pancreatic)
- SERPINE2 (serpin family E member 2)
- GBE1 (1,4-alpha-glucan branching enzyme 1)
- HBD (hemoglobin subunit delta)
- CD163 (CD163 molecule)
- DUSP5 (dual specificity phosphatase 5)
- BLVRB (biliverdin reductase B)
- CPA3 (carboxypeptidase A3)
- IGFBP7 (insulin like growth factor binding protein 7)
- IL1R2 (interleukin 1 receptor type 2)
- ALDH3A1 (aldehyde dehydrogenase 3 family member A1)
- CHAC1 (ChaC glutathione specific gamma-glutamylcyclotransferase 1)
- AK1 (adenylate kinase 1)
- CELF2 (CUGBP Elav-like family member 2)
- SLC2A1 (solute carrier family 2 member 1)
- FOSL1 (FOS like 1, AP-1 transcription factor subunit)
- TSKU (tsukushi, small leucine rich proteoglycan)
- STOM (stomatin)
- LEFTY1 (left-right determination factor 1)
- BNIP3L (BCL2 interacting protein 3 like)
- TRIM16 (tripartite motif containing 16)
- ABCC3 (ATP binding cassette subfamily C member 3)
- PLAGL1 (PLAG1 like zinc finger 1)

Decreased expression (44):
- ARID5B (AT-rich interaction domain 5B)
- NRIP1 (nuclear receptor interacting protein 1)
- IRS1 (insulin receptor substrate 1)
- TFPI2 (tissue factor pathway inhibitor 2)
- SEMA3C (semaphorin 3C)
- PDZRN3 (PDZ domain containing ring finger 3)
- SLC39A6 (solute carrier family 39 member 6)
- DICER1 (dicer 1, ribonuclease III)
- MME (membrane metalloendopeptidase)
- ADGRG6 (adhesion G protein-coupled receptor G6)
- TSPAN13 (tetraspanin 13)
- LDOC1 (LDOC1 regulator of NFKB signaling)
- CCNA2 (cyclin A2)
- IL1RN (interleukin 1 receptor antagonist)
- EVL (Enah/Vasp-like)
- RARRES1 (retinoic acid receptor responder 1)
- LPP (LIM domain containing preferred translocation partner in lipoma)
- SERPINA3 (serpin family A member 3)
- NFIB (nuclear factor I B)
- THAP11 (THAP domain containing 11)
- PLK1 (polo like kinase 1)
- NR2F2 (nuclear receptor subfamily 2 group F member 2)
- KRT15 (keratin 15)
- INPP4B (inositol polyphosphate-4-phosphatase type II B)
- GATA3 (GATA binding protein 3)
- CDKN2A (cyclin dependent kinase inhibitor 2A)
- SPDEF (SAM pointed domain containing ETS transcription factor)
- DSP (desmoplakin)
- ESR1 (estrogen receptor 1)
- TACSTD2 (tumor associated calcium signal transducer 2)
- CD24 (CD24 molecule)
- COL3A1 (collagen type III alpha 1 chain)
- SOX4 (SRY-box transcription factor 4)
- CDC42 (cell division cycle 42)
- SERPINA1 (serpin family A member 1)
- PSRC1 (proline and serine rich coiled-coil 1)
- CCND1 (cyclin D1)
- DCK (deoxycytidine kinase)
- LPAR6 (lysophosphatidic acid receptor 6)
- NPY1R (neuropeptide Y receptor Y1)
- CRABP2 (cellular retinoic acid binding protein 2)
- FBN2 (fibrillin 2)
- HOOK2 (hook microtubule tethering protein 2)
- MPPED2 (metallophosphoesterase domain containing 2)
